Set: Itch Skin Knockout GSE65686
Species: Mus musculus
Database: Enrichr library RNA-Seq Disease Gene and Drug Signatures from GEO
Study: GSE65686
Set type: genes differentially expressed between conditions of a GEO RNA-seq study
Resource: http://www.ncbi.nlm.nih.gov/geo/

Up-regulated or higher (498):
Gpr15lg, Ace, Actb, Actg1, Actr3, Adam8, Adamts2, Aebp1, Akr1a1, Antxr1, Anxa1, Anxa2, Ap2a2, Ap2m1, Ap2s1, Apod, Apoe, Aqp3, Arf1, Arg1, Arhgdia, Arhgdib, Arpc1b, Arpc2, Arpc3,
Arpc4, Arpc5, Aspn, Atf4, Atp1a1, Atp5f1b, Atp5mc3, Atp6v0c, Atp6v1b2, AW822252, B2m, B4galt1, BC100530, Bgn, Bmp1, Bsg, Btf3, C1qa, C1qb, C1qc, C1ra, C1s1, C3, C4b, Calm1,
Calr, Calu, Capg, Capns1, Capzb, Cbr2, Ccl3, Ccl4, Ccl6, Ccl8, Ccl9, Cd14, Cd163, Cd24a, Cd34, Cd44, Cd47, Cd53, Cd63, Cd74, Cdc42, Cfd, Cfl1, Chchd2, Chd9,
Chi3l1, Clec10a, Clec3b, Clec4d, Clic1, Clta, Cltc, Cnfn, Col12a1, Col14a1, Col1a1, Col1a2, Col3a1, Col4a1, Col4a2, Col5a1, Col5a2, Col6a1, Col6a2, Col6a3, Coro1a, Cotl1, Cox4i1, Cpxm1, Crip1,
Csf1r, Csrp1, Cst3, Csta1, Ctla2a, Ctsa, Ctsb, Ctsc, Ctsd, Ctsh, Ctsk, Ctsl, Ctss, Ctsz, Cxcl12, Cxcl2, Cyp2e1, Dab2, Dcn, Degs1, Dpt, Dstn, Dusp1, Dynll1, Ecm1,
Eef1a1, Eef1b2, Eef1g, Efhd2, Eif1, Eif4a1, Eif5a, Eln, Eno1, F13a1, Fabp4, Fabp5, Fam162a, Fbln2, Fbn1, Fcer1g, Fcgr2b, Fcgr3, Fcgrt, Flna, Fn1, Fstl1, Fth1, Ftl1, Fxyd5,
Gabarap, Gapdh, Gas1, Gda, Gdi2, Gjb2, Glrx, Glul, Krtap6-3, Gm10275, Atp6-ps, Uba52rt, GM15662, Rpl35rt, Ahcyl, Rps7-ps3, Gm7536, Gm8355, Gm9843, Gnai2, Gns, Gpx1, Gpx3, Grina, Grn,
Gsdmc, Gsta4, Gsto1, H2-Aa, H2-Ab1, H2-D1, H2-Eb1, H2-K1, H2az1, H3f3b, Hba-a1, Hba-a2, Hbb-bs, Hbb-bt, Hcar2, Hdc, Hexa, Hmox1, Hnrnpab, Hp, Hsp90aa1, Hsp90ab1, Hsp90b1, Hspa5, Hspa8,
Htra3, Ier3, Ifi30, Ifitm2, Ifitm3, Igfbp4, Igfbp7, Igha, Igkc, Il1b, Il4ra, Itgb1, Itm2c, Junb, Klk6, Krt14, Krt16, Krt17, Krt25, Krt27, Krt33a, Krt33b, Krt34, Krt5, Krt6a,
Krt6b, Krt71, Krt72, Krt81, Krt83, Krt86, Krt87, Krtap1-5, Krtap11-1, Krtap14, Krtap15-1, Krtap16-3, Krtap19-3, Krtap19-5, Krtap19-9b, Krtap22-2, Krtap3-1, Krtap3-2, Krtap3-3, Krtap7-1, Krtap8-1, Krtap9-3, Lamc2, Lamp1, Lamp2,
Laptm4a, Laptm5, Lars2, Lbp, Lcp1, Ldha, Lgals1, Lgals3, Lgals7, Lgmn, Lilrb4b, Lilrb4a, Lox, Loxl1, Loxl2, Lrp1, Lsp1, Lum, Ly6c1, Ly6d, Ly6e, Ly6a, Lypd3, Lyz2, Mafb,
Marcks, Mcl1, Mfap4, Mif, Mmp13, Mmp14, Mmp2, Mmp3, Morf4l1, Mpeg1, Mrc1, Mrfap1, Msn, Mt1, Mt2, Mxra8, Myh9, Myl12a, Myl6, Naca, Nbl1, Nfkbia, Nid1, Npc2, Npm1,
Nucleolin, Oaz1, Odc1, P4hb, Pcolce, Pdia3, Pdia6, Pfn1, Pgam1, Pgk1, Pi16, Picalm, Gpi1, Pitpna, Pkm, Plaur, Plek, Plin2, Pltp, Pmepa1, Pnpla2, Postn, Ppia, Ppib, Ppic,
Ppp1r15a, Prdx1, Prelid1, Psap, Psors1c2, Rab5c, Rab7, Rac1, Rack1, Ran, Rap1b, Rarres2, Rbm3, Retnla, Retnlg, Rhoa, Rnase4, RP24-560O24, Rpl10-ps3, Rpl10a-ps1, Rpl13, Rpl13a, Rpl14, Rpl17, Rpl18,
Rpl18a, Rpl19, Rpl21, Rpl23, Rpl23a, Rpl24, Rpl26, Rpl28, Rpl28-ps1, Rpl3, Rpl30, Rpl32, Rpl34, Rpl35, Rpl35a, Rpl36, Rpl36al, Rpl37a, Rpl38, Rpl39, Rpl41, Rpl6, Rpl7, Rpl7a, Rpl8,
Rpl9, Rplp0, Rplp1, Rplp2, Rps10, Rps11, Rps12, Rps12-ps3, Rps13, Rps14, Rps15, Rps15a, Rps16, Rps17, Rps18, Rps19, Rps2, Rps20, Rps21, Rps23, Rps23-ps1, Rps24, Rps25, Rps26, Rps27,
Rps27a, Rps28, Rps29, Rps3, Rps3a1, Rps4x, Rps5, Rps6, Rps6-ps4, Rps8, Rps9, Rpsa, Rptn, Rrbp1, S100a11, S100a16, S100a3, S100a4, S100a6, S100a8, S100a9, Saa3, Samhd1, Sat1, Sdc1,
Sdcbp, Selenop, Serinc3, Serpina3n, Serpinb6a, Serpine1, Serpinf1, Serping1, Serpinh1, Sfn, Sh3bgrl3, Sirpa, Slc25a3, Slc25a5, Slc2a1, Slfn4, Slpi, Snx5, Sparc, Spp1, Sprr1a, Sprr1b, Sprr2a2, Sprr2a3, Sprr2d,
Srgn, Ssr3, Stab1, Stfa1, Stfa2, Stfa3, Stom, Surf4, Tagln2, Tchh, Tgfbi, Tgfbr2, Thbs1, Thbs2, Thy1, Timp1, Timp2, Tmed2, Tmsb10, Tmsb4x, Tnc, Tnxb, Tpi1, Tpm3, Tpm4,
Tpt1, Tsc22d3, Tspan3, Tuba1b, Tuba1c, Tubb5, Tubb2a, Tubb6, Txn1, Txnip, Tyrobp, Ubb, Ubc, Ucp2, Urah, Vcp, Vim, Wfdc17, Ybx1, Ywhaz, Zfp36, Zfp36l2, Zyx

Down-regulated or lower (496):
Btc Utrn Syne2 Slco3a1 Ahnak Calm5 Scamp1 Micu2 Dct Scd2 Rab11fip4 Nrdc Scel Crat Hr Kremen1 Nedd4 Anxa8 Xkrx Mybpc1 Ccng1 Ldaf1 mt-Co3 Clstn1 Macf1
Tmprss4 Sbsn Cd82 Tlcd3a Tpm1 Erbb2 mt-Atp6 Map1lc3a Lratd1 Fgfr2 Sgpl1 Dgat2 Nhsl1 Eef1a2 Acsbg1 Cryab Pgrmc2 Elovl4 Trim2 Phyhip Acer1 Gnai3 Lep Paqr7 Lce1m
Tmem43 Cpm Emp1 Rpl29 Tnfrsf19 Me1 Ryr1 Abca12 Pfkm Krtdap Il20rb Serpina3j Adipoq Ptgs1 Ptpn14 Krt23 Adgrf4 Susd2 Hmgcs1 Rps7 Sh3d19 Celsr1 Lmo7 Ppl Ttc9
Cd109 Agpat5 Tenm4 Smg1 Huwe1 Ly6g6c Dsg1a Rnase2b Prom2 mt-Nd2 Gjb3 Zdhhc5 Sox21 Pgam2 Erbb3 Lipm Eef2 Sh3rf2 Pdlim2 Hectd1 Ivns1abp Atp2a1 Cul3 Flg Lgr6
Tubb4b Serpinb8 Chl1 Calml3 Cobl Dsc1 Slc71a2 Clip1 Ptprf Ggh Sort1 Eif2s3x Evpl Akr1c18 Serpinb6d Krt78 Niban2 Lsr Serpinb7 Jph2 Tmem45a Irf6 Rmnd5a Itpr3 Dynlt3
Grhl1 mt-Nd6 Ndrg2 Cdc42bpg mt-Nd4l Gm28437 Efnb2 Crct1 Sdr16c6 Emp2 Casz1 Tet3 Elovl6 Myl1 Skint6 Celsr2 Ldb3 Serpinb5 Kdm5c Itpkb Setd7 Gan Cidea Mboat2 Krt10
Tacc2 Aadacl2fm1 Il36rn Csnk2a2 Rnf227 Scd3 Prrc2b Pof1b Eif4a2 Klf4 Krt77 Cst6 Hsd17b12 Mup10 Atp2b4 Myom1 Skint10 Gjb5 Krt80 Dst Baz2a Trdn Eno3 Arhgef5 Camsap3
Klk5 Ide Megf9 Itm2b Skint3 Smpd1 Lpcat3 Pkia Srpk1 Fam25a Obscn mt-Nd1 mt-Atp8 Ldhb Gm29216 Ckm Hal Tns4 Secisbp2l Gm28661 Lrig1 Cldn1 Agrn Atp1a2 Cav1
Eps8l2 Rdh11 Loricrin Sun1 Acta1 Lrp4 Taok1 Arl4a Amotl1 Trp53inp2 Pxmp4 mt-Co1 Sprr4 Capns2 Orm1 Slc46a2 Igsf9 Mpzl3 Rnf225 Neb Rapgefl1 Kif1b Nlrp10 Fbxo32 Afdn
Top2b Igfbp3 Kprp mt-Nd5 Dhcr7 Ldah Tnnt3 Plin1 Nectin4 Pvalb Ddr1 Adgra3 Elovl1 Lce1c Gata3 Far2 Sptssa Cpa4 Clip4 Slc39a8 Dkkl1 Kctd12 Ggct mt-Cytb Fcgbp
Gsdma Hif1an Tnnc2 Net1 Scd1 Asprv1 Awat2 Psapl1 Pard3 Dmkn Itprid2 Kctd15 Acad9 Adgrl2 Msmo1 Cdsn Perp Apcdd1 Chit1 Rarg Retreg1 Pdzd2 Nfe2l1 Zfp106 Tanc1
Mprip Clic3 Usp7 Map2 Myh1 Serpina3b Gsn Ptpn21 Epha1 Atp6v1c2 Ank Myoz1 Rxra Nt5c3 Sdr42e1 Gm94 Myh2 Efna3 Krt15 Apobec2 Ctnnd1 Ankrd11 Ces1d Sptbn2 Mgll
Atl3 mt-Nd4 Eif4a-ps4 Dsp Usp34 Cebpa Esrp2 Asah2 Myh4 Ddx3x Acsl5 Agpat3 Noct Cers4 Synm Clca3a2 Pdxdc1 Tuft1 Hspb1 Gng12 Arrdc3 Bbox1 Ptpn13 Phospho1 4833439L19Rik
Ybx3 Dsc3 Fndc9 Nnat Slc39a10 Casp14 Mink1 Ca3 Ak1 Skint5 Zfp266 Cyp2b19 Tmcc3 GM28046 Rab3d Klc3 Alox12e Gjb4 Tecr Hacd2 Slc40a1 Ahcy Pde4dip Cgn Des
Slc38a6 Anxa9 Ablim1 Hrnr Daam1 Jag2 Spink5 Casq1 Nrap Ankrd23 Ppp2r3a Tmem164 Lce1b Sgpp1 Slc25a4 Tyrp1 Cat Plekhn1 Hspb6 Micu1 Faah Tmem38a Abcd3 Sytl1 Fxyd3
Arhgef12 Pink1 Defb6 Nckap1 Calm4 Cyp2g1 Dhcr24 Hnrnpdl Cers5 Cs Klk7 Serpina12 Tcap Wdr47 Elmod1 H3f3a Ano9 Sp6 Gltp Rora Tpm2 Ahnak2 Sema3d Appl2 Aoc3
Oas1f Actn3 Wfdc21 Tiam1 Vdr Ddi2 Tmprss13 Mybpc2 Lce1a2 Aff4 Neo1 Ktn1 Ephb6 Srrm2 Gm28438 Ccl27a Perm1 Tacstd2 Krt79 Notch1 Gpam Tmprss11f Cep170b Mb Mup18
Esrp1 Itch Fhdc1 Ivl Sncg Mycl Xirp2 Eif4b Spns2 Skint9 Paip2b Elovl5 Cd9 Ttn Osbpl5 Nfat5 Slc6a8 Lce1a1 Golga4 Abca5 Tnni2 Srl Ndor1 Fhl1 Hebp2
Kif21a Zbtb7b Eps8l1 Robo1 C2cd2 Trim29 Flg2 Insig2 Nhsl3 Ankrd35 Hspb8 Tmem109 Rps6ka6 Ptn Ckmt2 Gdpd2 Lypd5 Pou2f3 Map2k4 Adh7 Ccdc3 Mylpf Pygm Fa2h Nfix
Sdr16c5 Tulp4 Rab3gap1 Stag2 Aif1l Col17a1 Pla2g2f Adtrp Dapl1 Kif1c Cmya5 Hdac5 AC149090 Epcam Cdh1 Kank1 Ddx5 Erbin Mfsd6 Bnipl Acp3
